Signature: CAMP ANALOG
Species: Mus musculus
Database: PTMsigDB
Category: sites that change under a treatment, curated by PhosphoSitePlus

Proteins with sites that go up (3):
- Bad (BCL2-associated agonist of cell death): S112 up; S136 up; PMID 11723239, 10996800, 19217411
- Ppp1r1b (protein phosphatase 1, regulatory inhibitor subunit 1B): T34 up; PMID 12538871, 11050161
- Prkaa1 (protein kinase, AMP-activated, alpha 1 catalytic subunit): T183 up; S496 up; PMID 12941946, 27002150, 24928508
